Organism: Homo sapiens
Source: Harmonizome dataset LINCS L1000 CMAP Signatures of Differentially Expressed Genes for Small Molecules
Set type: small molecule perturbation
Association: gene-small molecule associations by differential expression of gene following small molecule perturbation
Measurement: gene expression by L1000 assay

Increased expression (88):
1060P11.3, ACTG2, ALCAM, AMOTL2, APOD, BCL2L1, CAPG, CASP10, CBR3, CCL5, CCN1, CCN2, CD9, CNN1, CREG1, CRIP1, DNAJB2, DPYSL2, DUSP22, DUSP6, EGR1, FADS1, FADS3, FHL1, FLNA,
FN1, GADD45B, GDF15, GDPD5, GSN, HBEGF, HMGA2, IL32, INAVA, ISG20, ITGA5, ITGB2, ITGB5, ITPR3, JCHAIN, KYNU, LAMP2, LDLR, LGALS1, LGALS3, LMOD1, LRP10, LTBP2, LXN, MAFF,
MCUB, MFGE8, MME, MMP10, MSMB, MVP, MYH11, MYL9, NT5E, PLPP3, PLXNB2, POLD4, PON3, PPOX, PROM1, PTK2B, PTN, RAI14, RPS4Y1, SC5D, SLC7A7, SMAD3, SOX4, STXBP2, TAGLN,
TFPI, TGFB1I1, TGM2, TM4SF1, TMSB15A, TNFAIP2, TNIP1, TNNT1, TP53I3, TPM1, TUBB2A, TUBB6, VEGFA

Decreased expression (35):
ABCE1, ASF1A, ATF5, BACE2, BLMH, CD44, CFI, COL15A1, CXCL5, DDIT4, DKC1, GALNT2, GGCT, GNAS, GRIA2, HSPD1, IARS1, ID1, ID3, IKZF1, LAMP5, LEF1, PIK3R1, PNN, POLE2,
QDPR, RAD51C, RBM25, RGS2, S100A8, SCG2, SKP2, SNAP25, SORD, TESC

Gene list: BRD-K68065987_MK-2206_MCF10A_24_h_3.33_um
